# terconazole-2844

Organism: Homo sapiens
Source: Harmonizome dataset CMAP Signatures of Differentially Expressed Genes for Small Molecules
Set type: small molecule perturbation
Association: gene-small molecule associations by differential expression of gene following small molecule perturbation
Measurement: gene expression by microarray

Increased expression (97):
RABGAP1 EML2 AFF1 IQSEC2 DIO2 LPIN1 THAP9 CTBP2 CD82 HOXA4 POM121 ZNF747 SFXN3 SIRT5 PROM1 GINS4 C10orf95 PCNX1 XIAP ST3GAL4 GIPR GTF2A1 EFNB3 C3orf18 ING2
OAS3 BIN1 RABEP2 IRS4 SUZ12P1 IRS2 CASP2 ZNF652 UBE3A RNFT1 AAK1 PRKCE MYL10 ALPK1 HMGCS1 HFE PCDH9 PLA2G5 TAF1 ATM SMIM14 ADAM22 GNL3L ZKSCAN5 JUN
SLC22A17 STAG3L4 USP7 NOD1 TRAIP ECH1 KDM4B ERCC4 FZD9 NPHP1 NCR3 MED18 GAB1 SEMA4G TFAP2B NCALD RHOBTB2 VPS53 TPP1 ZSCAN12 CYLC1 CACNA1I REEP1 DUSP1 KDM8
IL5RA ATF7IP CD58 H4C5 NOS1AP TRIM62 TSPAN9 SMC1A CYP4B1 PEX26 CYRIB BST2 CYP3A4 EHBP1L1 GPR157 HSDL2 VCPIP1 N4BP1 SLC48A1 TRIB2 COL16A1 HLA-C

Decreased expression (97):
- FAN1 (FANCD2 and FANCI associated nuclease 1)
- PTPRE (protein tyrosine phosphatase receptor type E)
- ZNF573 (zinc finger protein 573)
- XYLT2 (xylosyltransferase 2)
- ACADSB (acyl-CoA dehydrogenase short/branched chain)
- RIC8B (RIC8 guanine nucleotide exchange factor B)
- ARID3B (AT-rich interaction domain 3B)
- CHRM3 (cholinergic receptor muscarinic 3)
- WWC2 (WW and C2 domain containing 2)
- DVL1 (dishevelled segment polarity protein 1)
- SH3GL1 (SH3 domain containing GRB2 like 1, endophilin A2)
- ZNF350 (zinc finger protein 350)
- IP6K1 (inositol hexakisphosphate kinase 1)
- MXD3 (MAX dimerization protein 3)
- LBR (lamin B receptor)
- RIPK4 (receptor interacting serine/threonine kinase 4)
- RPIA (ribose 5-phosphate isomerase A)
- MAP3K2 (mitogen-activated protein kinase kinase kinase 2)
- GLS2 (glutaminase 2)
- ZNF10 (zinc finger protein 10)
- KIAA0232 (KIAA0232)
- FZD6 (frizzled class receptor 6)
- FKBP5 (FKBP prolyl isomerase 5)
- SMPDL3B (sphingomyelin phosphodiesterase acid like 3B)
- TMEM115 (transmembrane protein 115)
- YY2 (YY2 transcription factor)
- GNA14 (G protein subunit alpha 14)
- LZTS3 (leucine zipper tumor suppressor family member 3)
- CLUHP3 (CLUH pseudogene 3)
- TET3 (tet methylcytosine dioxygenase 3)
- RPGR (retinitis pigmentosa GTPase regulator)
- PTPRU (protein tyrosine phosphatase receptor type U)
- BCOR (BCL6 corepressor)
- USP18 (ubiquitin specific peptidase 18)
- DTWD1 (DTW motif tRNA-uridine aminocarboxypropyltransferase 1)
- PHEX (phosphate regulating endopeptidase X-linked)
- ENO2 (enolase 2)
- PPP3R1 (protein phosphatase 3 regulatory subunit B, alpha)
- RAB4B (RAB4B, member RAS oncogene family)
- HTR1E (5-hydroxytryptamine receptor 1E)
- KRT8P12 (keratin 8 pseudogene 12)
- NKAIN1 (sodium/potassium transporting ATPase interacting 1)
- ANXA2P3 (annexin A2 pseudogene 3)
- NFS1 (NFS1 cysteine desulfurase)
- MDM4 (MDM4 regulator of p53)
- PLEKHB1 (pleckstrin homology domain containing B1)
- KIF18A (kinesin family member 18A)
- TTC33 (tetratricopeptide repeat domain 33)
- HCFC2 (host cell factor C2)
- PRAF2 (PRA1 domain family member 2)
- ZNF516 (zinc finger protein 516)
- MAST3 (microtubule associated serine/threonine kinase 3)
- TXLNA (taxilin alpha)
- ALKBH4 (alkB homolog 4, lysine demethylase)
- SEMA4A (semaphorin 4A)
- DZANK1 (double zinc ribbon and ankyrin repeat domains 1)
- KLK5 (kallikrein related peptidase 5)
- TRMT2A (tRNA methyltransferase 2A)
- ZNF266 (zinc finger protein 266)
- TLN1 (talin 1)
- MCOLN3 (mucolipin TRP cation channel 3)
- CCNO (cyclin O)
- WRN (WRN RecQ like helicase)
- SIX1 (SIX homeobox 1)
- SERPINA5 (serpin family A member 5)
- SIRT2 (sirtuin 2)
- CDR2L (cerebellar degeneration related protein 2 like)
- VOPP1 (VOPP1 WW domain binding protein)
- ETAA1 (ETAA1 activator of ATR kinase)
- MBNL3 (muscleblind like splicing regulator 3)
- EPHX2 (epoxide hydrolase 2)
- DDX31 (DEAD-box helicase 31)
- IPO8 (importin 8)
- ATG4A (autophagy related 4A cysteine peptidase)
- SAMHD1 (SAM and HD domain containing deoxynucleoside triphosphate triphosphohydrolase 1)
- OSMR (oncostatin M receptor)
- C14orf132 (chromosome 14 open reading frame 132)
- GIT2 (GIT ArfGAP 2)
- GIT1 (GIT ArfGAP 1)
- QSER1 (glutamine and serine rich 1)
- CHKB (choline kinase beta)
- TMPRSS2 (transmembrane serine protease 2)
- MTMR6 (myotubularin related protein 6)
- ARHGDIB (Rho GDP dissociation inhibitor beta)
- CEMIP2 (cell migration inducing hyaluronidase 2)
- KLHL2 (kelch like family member 2)
- CCNJ (cyclin J)
- GK3 (glycerol kinase 3)
- NALF2 (NALCN channel auxiliary factor 2)
- TPST2 (tyrosylprotein sulfotransferase 2)
- ATP8B2 (ATPase phospholipid transporting 8B2)
- F3 (coagulation factor III, tissue factor)
- RHBDF2 (rhomboid 5 homolog 2)
- RABL3 (RAB, member of RAS oncogene family like 3)
- GPATCH3 (G-patch domain containing 3)
- PILRB (paired immunoglobin like type 2 receptor beta)
- SUN2 (Sad1 and UNC84 domain containing 2)
